# LJP006 BT20 3H-GDC-0941-3.33

Organism: Homo sapiens
Source: Enrichr library LINCS L1000 Chem Pert
Set type: genes differentially expressed after treatment with a drug or compound
Resource: https://clue.io/

Up-regulated or higher (22):
CCNG2 COLEC12 CX3CR1 DPYSL2 F13A1 FOXN3 GRAMD2B GULP1 HBP1 HCK KRT14 MAGEA3 MME NUSAP1 PDLIM1 PLCB1 PSPH PTN SOX4 TCF4 TNFSF10 VAV3

Down-regulated or lower (23):
MYC SERPINB1 CEACAM6 GDF15 H4C3 KCNJ16 IER3 AMD1 MAT2A KRT18 DNAJB1 MALL S100P FOSL1 TFF1 DUSP5 ITGAE NELL2 JMJD6 CDC20 AGT PHLDA1 ID1
